5194442-6553
Homo sapiens, Harmonizome dataset CMAP Signatures of Differentially Expressed Genes for Small Molecules

Set type: small molecule perturbation
Association: gene-small molecule associations by differential expression of gene following small molecule perturbation
Measurement: gene expression by microarray

Increased expression (100):
ABR, ADM, AKR1B10, AKR1C1, AKR1C2, AKR1C3, ALKBH4, AP5Z1, BAZ1B, BMP4, BRF2, C1orf116, CARD8, CCT6B, CDH7, CDK13, CDKAL1, CDKN1C, CHD3, CHST11, CLCN6, CLCN7, CNNM2, CNNM4, CRYBA2,
DENND2A, DEPTOR, ESRRG, FABP4, FAM174B, FKBP1B, FUT1, GABBR2, GCLM, GEMIN8, GIT2, GLYR1, GTF3C5, GTPBP4, H3C8, HIP1, HMOX1, HOMER2, HOOK1, HSPA6, ICAM1, IL11, IL15RA, IQSEC2, ITFG2,
KDM4D, LAMP1, LPP, LYN, MAPT, MX1, NINL, NOTCH1, NPEPL1, NPR3, NT5M, OAS1, OSGIN1, PER1, PHLDA3, PIDD1, PIGN, PIK3R1, PLEKHG3, PLEKHM2, PLIN2, PPP2R3B, PRMT2, PTP4A3, PTPN18,
PTPRU, RANBP1, SBNO2, SLC35C1, SLC35G2, SLC7A11, SMG5, SPTLC2, SQSTM1, SUGP1, TBC1D19, TBX2, TMEM132A, TRIM16, TRIM66, TRMT2A, TRPV6, TSC22D4, TUBA3C, URI1, USB1, ZFHX3, ZNF473, ZNF76, ZNF778

Decreased expression (100):
- ZNF276 (zinc finger protein 276)
- BATF3 (basic leucine zipper ATF-like transcription factor 3)
- HOXA1 (homeobox A1)
- KIRREL1 (kirre like nephrin family adhesion molecule 1)
- VPS11 (VPS11 core subunit of CORVET and HOPS complexes)
- RNF2 (ring finger protein 2)
- AMT (aminomethyltransferase)
- ITGA10 (integrin subunit alpha 10)
- SIPA1 (signal-induced proliferation-associated 1)
- BOLA1 (bolA family member 1)
- ATG16L1 (autophagy related 16 like 1)
- NYNRIN (NYN domain and retroviral integrase containing)
- TRDMT1 (tRNA aspartic acid methyltransferase 1)
- H3C3 (H3 clustered histone 3)
- INCENP (inner centromere protein)
- SERGEF (secretion regulating guanine nucleotide exchange factor)
- SLC9A7 (solute carrier family 9 member A7)
- GMPR (guanosine monophosphate reductase)
- NUDT13 (nudix hydrolase 13)
- TAF15 (TATA-box binding protein associated factor 15)
- LOC202181
- CCL22 (C-C motif chemokine ligand 22)
- UNC119 (unc-119 lipid binding chaperone)
- EHF (ETS homologous factor)
- CLUHP3 (CLUH pseudogene 3)
- AP1S1 (adaptor related protein complex 1 subunit sigma 1)
- FPGT (fucose-1-phosphate guanylyltransferase)
- ZNF573 (zinc finger protein 573)
- KBTBD4 (kelch repeat and BTB domain containing 4)
- KLHL25 (kelch like family member 25)
- PLAG1 (PLAG1 zinc finger)
- CIAO3 (cytosolic iron-sulfur assembly component 3)
- GTF2I (general transcription factor IIi)
- FANCF (FA complementation group F)
- FER (FER tyrosine kinase)
- PCDHGB5 (protocadherin gamma subfamily B, 5)
- CDKL1 (cyclin dependent kinase like 1)
- RGS2 (regulator of G protein signaling 2)
- ARID3B (AT-rich interaction domain 3B)
- POLR2J2 (RNA polymerase II subunit J2)
- MOXD1 (monooxygenase DBH like 1)
- LSM14B (LSM family member 14B)
- CXCL3 (C-X-C motif chemokine ligand 3)
- KLF7 (KLF transcription factor 7)
- PECR (peroxisomal trans-2-enoyl-CoA reductase)
- RPL13P5 (ribosomal protein L13 pseudogene 5)
- MBTPS2 (membrane bound transcription factor peptidase, site 2)
- SLN (sarcolipin)
- RPRM (reprimo, TP53 dependent G2 arrest mediator homolog)
- SELENOP (selenoprotein P)
- CYTH3 (cytohesin 3)
- CUZD1 (CUB and zona pellucida like domains 1)
- DPY19L2P2 (DPY19L2 pseudogene 2)
- ARHGEF1 (Rho guanine nucleotide exchange factor 1)
- CCP110 (centriolar coiled-coil protein 110)
- SH2D2A (SH2 domain containing 2A)
- ZNF226 (zinc finger protein 226)
- RCBTB1 (RCC1 and BTB domain containing protein 1)
- KLHL12 (kelch like family member 12)
- TTF2 (transcription termination factor 2)
- HIRA (histone cell cycle regulator)
- BAX (BCL2 associated X, apoptosis regulator)
- H1-0 (H1.0 linker histone)
- BEX1 (brain expressed X-linked 1)
- PACS1 (phosphofurin acidic cluster sorting protein 1)
- TMEM38B (transmembrane protein 38B)
- GNA13 (G protein subunit alpha 13)
- SPAG16 (sperm associated antigen 16)
- RPS17P5 (ribosomal protein S17 pseudogene 5)
- IRF2BP1 (interferon regulatory factor 2 binding protein 1)
- CNNM1 (cyclin and CBS domain divalent metal cation transport mediator 1)
- MB (myoglobin)
- PADI1 (peptidyl arginine deiminase 1)
- CNGB3 (cyclic nucleotide gated channel subunit beta 3)
- RNF122 (ring finger protein 122)
- ERN2 (endoplasmic reticulum to nucleus signaling 2)
- NFIX (nuclear factor I X)
- ELP6 (elongator acetyltransferase complex subunit 6)
- IFNB1 (interferon beta 1)
- TMEM177 (transmembrane protein 177)
- MKS1 (MKS transition zone complex subunit 1)
- EDIL3 (EGF like and discoidin domains 3)
- PSMB8 (proteasome 20S subunit beta 8)
- KRT86 (keratin 86)
- ACADSB (acyl-CoA dehydrogenase short/branched chain)
- USP6 (ubiquitin specific peptidase 6)
- ZNF415 (zinc finger protein 415)
- LNPEP (leucyl and cystinyl aminopeptidase)
- SYT17 (synaptotagmin 17)
- TNFRSF11A (TNF receptor superfamily member 11a)
- CAMKMT (calmodulin-lysine N-methyltransferase)
- HLX (H2.0 like homeobox)
- PARD6A (par-6 family cell polarity regulator alpha)
- TNFSF12 (TNF superfamily member 12)
- AARSD1 (alanyl-tRNA synthetase domain containing 1)
- POMT2 (protein O-mannosyltransferase 2)
- ERCC5 (ERCC excision repair 5, endonuclease)
- MMP13 (matrix metallopeptidase 13)
- MAPK12 (mitogen-activated protein kinase 12)
- FAM120C (family with sequence similarity 120 member C)
